nemaline myopathy DOID-3191 mouse GSE3384 sample 971
Mus musculus, Enrichr library Disease Perturbations from GEO

Study: GSE3384
Set type: genes differentially expressed in disease samples or models against controls
Resource: http://www.ncbi.nlm.nih.gov/geo/

Up-regulated or higher (493):
G3bp1, Cox17, Mef2c, Eef1a1, Egln1, Park7, Uba2, Etfa, Hspd1, Ndufb3, Acaa2, Psma3, Cab39, Psmd4, Laptm4a, Clic4, Ybx1, Tmem230, Btbd1, Maf1, Paip2b, Cct4, Dynll1, Capn1, Ube2g1,
Rpl34, Pfn2, Eif4a2, Clip1, Ubc, App, Rab10, Ghitm, Lpl, Isca1, Cfl2, Ppp1r3c, Sqstm1, Inppl1, Higd2a, Flii, Vbp1, Tnnt1, Anxa11, Anxa6, Rpl7, Atl2, Cd59a, Samm50, Tnnc1,
Jtb, Sun2, Stom, Rnf167, Vdac3, Tpm3, Eprs1, Raf1, Gabarapl1, Myom1, Hdlbp, Zfand6, Psmb3, Atp6v0c, Ube2l3, Phtf2, Dcun1d5, Chmp4b, Rbm38, Tlcd4, Ly6c1, Rbbp7, Pdhb, Tuba1a, Bzw2,
Rere, Polr2l, Ndufa8, Septin7, Uqcc1, Psma7, Ube2r2, Usp2, Timp3, Rpl6, Rack1, GM19558, Lgals1, Rtn4, Csde1, Ypel3, Ankrd33b, Nr4a1, Amd2, Bmi1, Gpi1, Scn1b, Ubap2, Nfix, Tomm7,
St3gal5, Mtch2, Gdpd3, Hrc, Rap1gap, Bcl6, Tmem259, Lims1, Stmp1, Mknk2, Atf4, Iars1, Mrfap1, LOC674800, Gys1, Gpc1, Map2k3, Cmbl, Gorasp2, Dld, Hadhb, Cltc, Ndufv1, Rad23b, Lrba,
Copa, Entpd4, Aimp2, Slmap, Psmd6, Ube2v1, Pkia, Qki, Hadh, Cd151, Macf1, Lats2, Myl12b, Pdlim3, Abcb4, Col6a3, Coq10a, Chchd10, Rbm3, Slc25a36, Plec, Bin1, Emp1, Egln2, Myl2,
Ank, Ube2d3, Nfkb1, Mllt3, Rnf11, Tnks2, Hmgn1, Cd63, Psmb7, Bri3, Itgb1, Selenot, Mfge8, Stim1, Gm3724, Nfatc1, Ca3, Rpl10a, Anapc5, Ak1, Ndufa9, Nfe2l2, Cdc37, Hspe1, Ctbp1,
Atp1b3, Ppp2r5a, Nnt, Eif3m, Aldh1a1, Herc1, Phka1, Hdgf, Cnbp, Anxa2, Rhoq, Zmynd11, Rpl23a, Gdi2, Ap1ar, Rab18, Arl1, Cacna1s, Psmd12, Svil, Wfs1, Dbi, Actr3, Pgm2, Ywhag,
Satb1, Psmd3, Hspa8, Cystm1, Pnpla2, Hspa9, Tpi1, Fhl1, Myh7, Eif1, Psmd1, Bnip3, Ftl1-ps2, Ssr3, Rpia, Nomo1, Ndufs6, Smyd1, Msrb1, Bud31, Rabac1, Ankrd1, Saraf, Cavin1, Adipor2,
Ndrg2, Asnsd1, Hspb8, Slc25a20, Cited2, H1f0, Xirp1, Rab5a, Hspb2, Uqcrc1, Psmb1, Hsp90ab1, GM20341, Mlf1, Prdx3, Ccng1, Morf4l2, Etf1, Arl6ip5, Dctn1, Ulk2, Banf1, Atp5mj, Rab12, U2af2,
Vps28, Bag3, Nav2, Eif1b, Rnf14, Pcbp1, Myom2, Ilrun, Gm7367, Ptp4a2, Lmna, Acadm, Camk2b, Hk2, Chtop, Psmc6, Qdpr, Sypl2, Rpl7a, Tuba1b, Klf9, Pptc7, Vps4a, Gatd3a, Ppp3ca,
Six1, Nudt4, Tmed7, Lsm14b, Kat2b, Oaz1-ps, Ly6a, Nrap, Cdc42, Csrp3, Sar1a, Retreg1, Rpl5, Gm11353, Cav3, Cog6, 2310061I04Rik, Med27, Csnk1g2, Dcn, Ubl3, Rtn2, Map7d1, Fkbp1a, Mrpl52,
Rcan1, Smndc1, Bcl2l13, Dpm1, Thumpd1, Aamp, Popdc3, Sspn, Mgst3, Strn3, Phpt1, Psma6, Tsnax, Myl3, Gstk1, Csnk1a1, Pafah1b1, Rab11b, H2bc4, Pcbp2, Slc12a2, Phyh, Tom1, Schip1, Akirin2,
Gtpbp4, Gm10709, Ramp1, Serinc3, Lpin1, Kif5b, Epc1, Nfe2l1, Fxyd1, Hcfc1r1, Hnrnpa2b1, Srp68, Hif1a, Atp2a2, Kif1b, Rac1, Dynll2, Snrpd2, Rab5if, Hspa1a, Azin1, Jak1, Arf1, Padi2, Kpna3,
Dyrk1a, Ndufa11, Reep1, Angptl2, Prdx1, Gstm1, Tnni1, Sdhd, Tmed4, Nutf2, Ppm1a, Tmed2, Ncbp2as2, Mbnl1, Polr2m, Rps23, Snx3, Ppp1cb, Psmd7, Gm6570, Mef2d, Ubr4, Tpm2, Tab2, Eif2s3x,
Cops5, Sgta, Twf2, Dnaja3, Morf4l1, Cpne3, Eif3c, Timm23, Capns1, Etfdh, Larp1, Nucleolin, Ap4s1, Sucla2, Dpf2, Galnt1, Rnf10, Sfr1, Myh14, Pkig, Tmem38b, Zbtb20, Sgcg, Cbfb, Rpl13,
Kif1c, Midn, Erh, Rab28, Paip2, Ccdc6, H3c14, Cyb5r4, Psma4, Ppp3r1, Rpl10, Cryab, Smdt1, Pdlim1, Mapk12, Grina, BC004004, Timm17a, Rnaset2a, Adss1, Itm2b, Ptp4a1, Gyg1, Dffa, Xpr1,
Ldb3, Tmod3, Slc66a2, Gpx3, Zfand5, Ankrd2, Glrx3, Golph3, Socs2, Sumo3, Arfgap2, Rmnd5a, Ppia, Srsf2, Plp2, Rnasek, Nfic, Rbx1, Ctdsp2, Fabp3, Psmd11, Atp6v1g1, Smpd1, Art3, Gm11847,
Srpra, Mt2, Tpp1, Trp53inp2, Ugp2, Amot, Ndufa2, Eif3j1, Dhrs7, Hbs1l, Ndfip1, Prpf19, Rps6, Ube2b, Mxd4, Rps18-ps6, Rps5, Nfib, Traf3, Ubap1, Rps16-ps2, Prkar1a, Gsk3a, Chd4, Ncor2,
Ndufs5, Ifrd1, Cript, Marchf6, Rdx, Gpam, Mrpl18, Prnp, Uqcrc2, Lrrc58, Sdhc, Myf6, Rpl37a, Wdr1, Hint1, Arl2bp, Clip4, Lmo7

Down-regulated or lower (107):
Myl1, Slc37a4, Htra2, Cfl1, Tango2, Tradd, Echs1, Art1, Ckmt2, Uqcr11, Suclg1, Pcdha12, Rps27rt, Tspo, Pgam2, Ldha, Mdh2, Myh1, Cox6a2, Tle5, Micos10, Atp2a1, Atp6v0e2, GM19286, Oxct1,
Slc25a25, Acta1, Rsrp1, Gm2889, Atox1, Pvalb, AI314034, Ighv7-2, Rpl8, Uqcrh, Trim43b, Ndufa13, Tpt1, Atp5f1a, Krtap3-1, Cox6c, Gng5, Zfp125, Pkm, Gpr12, Ndufs1, Mrpl30, Pla2g1b, Fos, Igkv4-72,
Slc25a4, Atp5pf, Cyp2c39, Pygm, Hbb-b1, Igkv4-68, Hap1, Rplp1, Actc1, Ndufb8, Eef1a2, Myh4, Actg1, Uqcrb, Igkv4-58, Ctnnbip1, Ryr1, Cox7a1, Gapdh, Slc39a4, Hbb-b2, Eno3, Cox7c, Hba-a1, Tnnc2,
Tmsb4x, Med22, Akr1b1, Hgs, Sprr1b, Casq1, Gm10221, Atp5po, Rps26, Pfkm, 2610042L04Rik, Gm14632, Cd74, Ndufb5, Rpl18, Gm4983, Rsph1, Btg2, Slc25a11, Cs, Aldoa, Erv4, Mb, Pnrc1, Aldoart2,
Tubb3, Rpl41, Dmpk, Pdha1, Twist2, Nipsnap2, Rpl37
